Set: Silodosin_NCI-H596
Species: Homo sapiens
Database: Harmonizome dataset Tahoe Therapeutics Tahoe 100M Perturbation Atlas
Description: Silodosin perturbation in NCI-H596 cell line (Tahoe Therapeutics)
Set type: drug perturbation
Association: gene-drug perturbation associations by differential expression of gene following drug perturbation
Measurement: gene expression by RNA-seq

Increased expression (80):
- ERO1A (endoplasmic reticulum oxidoreductase 1 alpha)
- EGFR (epidermal growth factor receptor)
- TBC1D22A (TBC1 domain family member 22A)
- USP9X (ubiquitin specific peptidase 9 X-linked)
- KANSL1 (KAT8 regulatory NSL complex subunit 1)
- USP34 (ubiquitin specific peptidase 34)
- ANXA2 (annexin A2)
- LMO7 (LIM domain 7)
- SAMD12 (sterile alpha motif domain containing 12)
- ASPH (aspartate beta-hydroxylase)
- SPAG9 (sperm associated antigen 9)
- NFAT5 (nuclear factor of activated T cells 5)
- UBA6 (ubiquitin like modifier activating enzyme 6)
- BIRC6 (baculoviral IAP repeat containing 6)
- DOCK5 (dedicator of cytokinesis 5)
- GOLGB1 (golgin B1)
- DSCAM (DS cell adhesion molecule)
- RPS3 (ribosomal protein S3)
- EIF1 (eukaryotic translation initiation factor 1)
- ZNF292 (zinc finger protein 292)
- GPHN (gephyrin)
- MYH9 (myosin heavy chain 9)
- REV3L (REV3 like, DNA directed polymerase zeta catalytic subunit)
- NIPBL (NIPBL cohesin loading factor)
- PITPNC1 (phosphatidylinositol transfer protein cytoplasmic 1)
- GBE1 (1,4-alpha-glucan branching enzyme 1)
- DCBLD2 (discoidin, CUB and LCCL domain containing 2)
- MATR3 (matrin 3)
- NDRG1 (N-myc downstream regulated 1)
- ZBTB20 (zinc finger and BTB domain containing 20)
- FTH1 (ferritin heavy chain 1)
- TTC3 (tetratricopeptide repeat domain 3)
- GNPDA1 (glucosamine-6-phosphate deaminase 1)
- AGAP1 (ArfGAP with GTPase domain, ankyrin repeat and PH domain 1)
- TRIO (trio Rho guanine nucleotide exchange factor)
- HNRNPC (heterogeneous nuclear ribonucleoprotein C)
- UACA (uveal autoantigen with coiled-coil domains and ankyrin repeats)
- RBM39 (RNA binding motif protein 39)
- ARID4B (AT-rich interaction domain 4B)
- PGK1 (phosphoglycerate kinase 1)
- UBR5 (ubiquitin protein ligase E3 component n-recognin 5)
- ADAMTS6 (ADAM metallopeptidase with thrombospondin type 1 motif 6)
- GOLGA4 (golgin A4)
- ARID1B (AT-rich interaction domain 1B)
- PDE10A (phosphodiesterase 10A)
- PRRC2C (proline rich coiled-coil 2C)
- IMMP2L (inner mitochondrial membrane peptidase subunit 2)
- GRB10 (growth factor receptor bound protein 10)
- TXNRD1 (thioredoxin reductase 1)
- RPL37A (ribosomal protein L37a)
- BACE2 (beta-secretase 2)
- UBE2H (ubiquitin conjugating enzyme E2 H)
- ESYT2 (extended synaptotagmin 2)
- RPL9 (ribosomal protein L9)
- ENO1 (enolase 1)
- RAB10 (RAB10, member RAS oncogene family)
- SH3KBP1 (SH3 domain containing kinase binding protein 1)
- ITGA2 (integrin subunit alpha 2)
- KTN1 (kinectin 1)
- NKD1 (NKD inhibitor of Wnt signaling pathway 1)
- AHNAK (AHNAK nucleoprotein)
- RABGEF1 (RAB guanine nucleotide exchange factor 1)
- CSDE1 (cold shock domain containing E1)
- NUCKS1 (nuclear casein kinase and cyclin dependent kinase substrate 1)
- NPM1 (nucleophosmin 1)
- PLCB1 (phospholipase C beta 1)
- MYOF (myoferlin)
- MYO10 (myosin X)
- HSP90AB1 (heat shock protein 90 alpha family class B member 1)
- PAN3 (poly(A) specific ribonuclease subunit PAN3)
- ZSWIM6 (zinc finger SWIM-type containing 6)
- RPS6 (ribosomal protein S6)
- TMSB4X (thymosin beta 4 X-linked)
- WSB1 (WD repeat and SOCS box containing 1)
- LAMA4 (laminin subunit alpha 4)
- WDFY3 (WD repeat and FYVE domain containing 3)
- TMEM165 (transmembrane protein 165)
- SAMD4A (sterile alpha motif domain containing 4A)
- LOC112694756 (uncharaterized LOC112694756)
- GLG1 (golgi glycoprotein 1)

Decreased expression (100):
VIM GPC6 FNDC3B AKAP12 HSPA5 MYCBP2 CDH13 EXT1 DST ACTG1 TMSB10 SIPA1L3 SERPINE1 EEF2 YWHAZ MRPS6 OSMR SMYD3 ZFAND3 FN1 DLG1 SPIDR INHBA NAP1L1 HMGA2
RPL35A MMAB KMT2C IGFBP3 CALM1 SBF2 JMJD1C CANX MAP4K4 PDIA6 ATP2B1 PPFIBP1 PDE3A PDE4D COG5 PTK2 PSD3 CEP170 RPS6KA3 HELZ SLC2A3 VMP1 NR3C1 CD44 RPL5
PTPN12 ITGB1 FMNL2 FMN1 RPS8 COL6A1 DPP10 TNKS KCNMA1 LUC7L3 SMURF1 GAPDH HSP90B1 HSP90AA1 HNRNPA2B1 LIMS1 ZMYND8 OXSR1 COL6A3 IQGAP1 EFNA5 GNAS NOP58 ZNF609 CDK12
P4HA1 NALF1 RPL31 CD55 PKM DOCK4 OGA FLNB ANTXR2 RBPJ RPL7 ANKHD1 GIGYF2 DSTN RARS1 CUX1 HIVEP2 ELL2 TGFBI PTMA MACF1 RPL23 RERE SETD5 BNIP3L
